Set: NDUFA7
Species: Homo sapiens
Database: Harmonizome dataset LINCS L1000 CMAP CRISPR Knockout Consensus Signatures
Description: NADH dehydrogenase (ubiquinone) 1 alpha subcomplex, 7, 14.5kDa. This gene encodes a subunit of NADH:ubiquinone oxidoreductase (complex I), which is a multiprotein complex located in the inner mitochondrial membrane. Complex I functions in the transfer of electrons from NADH to the respiratory chain. [provided by RefSeq, Mar 2011] (NCBI Entrez Gene Database, 4701)
Link: https://ncbi.nlm.nih.gov/gene/4701
Set type: gene perturbation
Association: gene-gene associations by differential expression of gene A following perturbation of gene B
Measurement: gene expression by L1000 assay

Increased expression (249):
GNAS, HSPA1A, MAGEA3, MECOM, RPS4Y1, BAMBI, LGALS3BP, MX1, IFI44L, IFI27, SLC38A1, KDM5D, SPINK1, EIF1AY, BTG2, PCNA, ABAT, ADIRF, IFITM3, RARRES2, CRP, CYP4B1, H2BC12, STAT1, MAGEA12,
HSPB1, MAF, KCNJ15, NEAT1, MVP, RGS1, RFTN1, HSPA6, THBS2, GBA1LP, ABCG1, ASS1, DDX3Y, LRRC17, ZNF395, RBPMS, H2BC5, GOLT1B, SYT17, TRIM22, PHYH, CFB, COL9A3, AK1, VPS28,
RNF128, RRAGD, IFIT1, ISG15, PLCE1, ST3GAL5, CLIC5, AUTS2, MYH11, SOBP, RGS5, SLC2A5, CACNA1D, KRT18, UBE2L6, PDE8B, IFITM2, ATP9A, CTSA, TCTA, MET, SPATA20, ANXA9, L1CAM, CHAC1,
FABP1, OSBPL9, MARCHF6, EGR1, CHD7, MTUS1, TPD52L1, DCHS1, GYG1, AGT, SERPING1, TENT5A, SLIT2, IL1R1, SLC18A1, LAMB1, RUBCNL, SELENBP1, AREG, IFI44, C1S, GAB2, OAS1, EGFL6, HSPB8,
TTR, FN1, PLBD1, CTSD, ACKR3, CXCL10, SPATS2L, DUSP2, SORL1, IL17RB, MAGEA1, THSD7A, STC2, AKAP12, TOX, SCPEP1, CFH, PPARG, DMAC2L, IRF7, SP110, NRCAM, MBD2, GULP1, PCMTD2,
GBP2, FOXD1, PSMA7, RELN, THAP11, TFPI, NKX2-1, SAMSN1, ALOX5, PLPP1, GSTA1, TCL1A, REEP5, TP53I3, MAGEA4, WSB1, ATP5F1E, EPS8, S100A11, CORO1B, DDIT4, ZMYND8, P4HA2, MID1IP1, FOLR1,
PDZD2, ALOX5AP, FAM110B, RGCC, SGCE, INHBA, MCAM, HTATIP2, TBL1X, FGB, OLFML2A, YWHAB, EDN3, UXT, FLT1, SLC19A2, IGF1R, COL14A1, SULT1C2, SMARCC2, PLAAT3, BTG1, LRP4, CD79B, PSMD10,
UGT2B4, SORBS1, PTGIS, ELOB, FOXO1, CUX1, CYP2E1, TP53BP1, FADS3, ADGRG1, CFI, GPX3, TBX2, ALB, ATF7IP, TUBB2B, IFITM1, IFIT3, C1R, RPS6KA3, PLSCR1, ANXA3, GPD1L, NINJ1, LRIG1,
ZNF281, FRS2, ELF1, HSPA5, CYP2J2, GAREM1, SP100, GAP43, AEBP1, HMOX1, QPRT, APCS, ABCA8, ARHGAP44, GATA6, MPDZ, MGP, RALA, EFNA1, AGAP1, CNOT4, FOXF1, LOC105375355, PTN, MSRB1,
MBOAT7, GPER1, HCFC1R1, ERP44, C21orf91, IFT57, MT1M, COX7C, AKR1C2, KIN, AUP1, PARP8, KLHL24, GSK3B, PGAP6, PLEKHA5, DHRS2, HIGD2A, IL6, DNAJB2, TMEM243, SETD5, RABEP2, GSR

Decreased expression (249):
MMP7, SCGB2A2, XIC, S100A8, LTF, NTRK2, NUSAP1, RCAN1, NTS, TXNDC9, BEX1, CHST1, SKIC8, GABRP, KRT19, TUBB2A, PIN1, FGFR3, PIP, SRC, PADI2, DLGAP5, ALCAM, SLC6A8, SUB1,
MARCKS, ABHD6, ENO2, AKR7A2, IARS2, CALML5, APLP2, BIRC2, GJA1, S100A14, PDZK1IP1, NRGN, KRT7, NRN1, CXCR4, EIF5A, LST1, CMPK1, CSTA, SCGB1D2, AKR7A3, ITGAE, CLCN3, LGALS13, MCTP1,
SELL, ADAM28, MUC5B, TNFAIP2, NQO2, CENPE, PPP3CB, SORD, AGL, HBD, PF4, CD36, SH3YL1, MYBL1, KLF10, ATP6V1B2, CEP15, CNTN1, FABP7, TRIM29, CORO1C, PROM1, CXCL14, TBC1D31, BIRC3,
NKX3-1, RGS10, PPBP, CCDC92, LMNB2, UAP1, LYPD3, TFAP2C, S100A9, MFAP3L, TAL1, G3BP2, TIMM9, SPEN, RRM2, KRT5, RBM3, SPINT2, AMD1, GPX1, TOMM20, GATA2, EFHD1, HACD2, CBR4,
ECT2, LYZ, ATP10D, CCR2, TFF1, ADM, SERHL2, LGALS2, TBC1D9, STEAP1, ANP32E, MICAL2, RAPSN, DRC9, DPYSL2, OSBPL8, MAD2L1, DSP, ZFP36L2, CYP1B1, THY1, CYP26B1, SDC1, SEH1L, CXCL12,
MYBPC1, FECH, ADORA2B, PSAT1, POLE2, CSF2RB, CEP55, IL2RB, SMC1A, PRKAR2B, GSTA4, KRT81, EIF2S1, FOXN3, NCAPG2, CD84, HDAC9, AHSP, XPO7, PPP2R1B, RAB25, FGR, DEPP1, CLDN4, CCL19,
GLO1, MAP3K5, GUCY2C, NSF, ASRGL1, CD44, BLVRB, SACS, FAM3C, MPZL1, FYB1, COL4A2, TPM4, CD86, KRT6A, DMBT1, BIRC5, TSPAN5, TMA16, DHDDS, FBXW2, FBXO28, NAA50, CASP1, BHLHE41,
FCER1A, HNRNPA3, SELENOW, LDLRAP1, CAMK2N1, CD48, PRC1, CTSV, SLC44A4, SFRP1, OPA1, JUN, FCN1, LY6D, CLCA2, TSPAN13, PER2, ROCK2, RHOB, FXYD3, ARFGAP3, LGALS1, TMEM45A, BCLAF1, CKAP2,
DUSP3, HMGCR, YKT6, DSE, BIN2, ANGEL2, BUB1, SLF2, STEAP3, CPOX, IGFBP5, TOP2A, CX3CL1, KIF11, APPL1, PIP5K1B, ALDH2, GNAQ, TMX1, NDP, RBX1, CHST2, DIO2, PRSS12, IMPA2,
DEGS1, MMP9, PSAP, LRIF1, ALAS2, CA2, CD2AP, AIMP1, VTCN1, FTO, SPINK2, CD300A, CD247, PDZD8, VIM, SHOX2, IPO5, LAMP5, CPVL, TOR3A, KMO, ABCE1, BANK1, COPS7A
